CPC005 HA1E 24H-fluorometholone-10.0
Homo sapiens, Enrichr library LINCS L1000 Chem Pert

Set type: genes differentially expressed after treatment with a drug or compound
Resource: https://clue.io/

Up-regulated or higher (38):
PAGR1 RRS1 CYCS PDIA3 IGFBP2 AAGAB IL16 FKBP1A SLC5A6 PPP2R5C DUSP7 DYNLT3 DMWD BCL7A BTBD2 HNRNPR IGFBP1 C1QA BCKDHB MLEC ASF1A DCAF8 ARID5B BCL6 SLCO5A1
ICOS EPS15 CCKBR ESR1 TRIM13 AURKA JUN CYP51A1 IL17RC CNOT7 AASS ARHGDIA NCAPD2

Down-regulated or lower (64):
- ABCC8 (ATP binding cassette subfamily C member 8)
- ADAM20 (ADAM metallopeptidase domain 20)
- ADAMTS7 (ADAM metallopeptidase with thrombospondin type 1 motif 7)
- ADAMTS8 (ADAM metallopeptidase with thrombospondin type 1 motif 8)
- ADGRB1 (adhesion G protein-coupled receptor B1)
- AKR1B1 (aldo-keto reductase family 1 member B)
- AKT1 (AKT serine/threonine kinase 1)
- ALG12 (ALG12 alpha-1,6-mannosyltransferase)
- AMACR (alpha-methylacyl-CoA racemase)
- ANK2 (ankyrin 2)
- ANXA2P1 (annexin A2 pseudogene 1)
- ANXA2P2 (annexin A2 pseudogene 2)
- API5 (apoptosis inhibitor 5)
- AQP1 (aquaporin 1 (Colton blood group))
- ARHGAP19 (Rho GTPase activating protein 19)
- ARHGAP22 (Rho GTPase activating protein 22)
- ARHGAP35 (Rho GTPase activating protein 35)
- ASMT (acetylserotonin O-methyltransferase)
- ATP2A3 (ATPase sarcoplasmic/endoplasmic reticulum Ca2+ transporting 3)
- ATP6V0A2 (ATPase H+ transporting V0 subunit a2)
- ATP6V1C1 (ATPase H+ transporting V1 subunit C1)
- ATP6V1D (ATPase H+ transporting V1 subunit D)
- ATXN7L1 (ataxin 7 like 1)
- BAHD1 (bromo adjacent homology domain containing 1)
- BCLAF1 (BCL2 associated transcription factor 1)
- BHLHE40 (basic helix-loop-helix family member e40)
- BLVRA (biliverdin reductase A)
- CALU (calumenin)
- CCHCR1 (coiled-coil alpha-helical rod protein 1)
- CD68 (CD68 molecule)
- CDC40 (cell division cycle 40)
- CDKN2D (cyclin dependent kinase inhibitor 2D)
- CEP104 (centrosomal protein 104)
- CGREF1 (cell growth regulator with EF-hand domain 1)
- CHCHD7 (coiled-coil-helix-coiled-coil-helix domain containing 7)
- CMAS (cytidine monophosphate N-acetylneuraminic acid synthetase)
- COCH (cochlin)
- DCTN5 (dynactin subunit 5)
- DKK3 (dickkopf Wnt signaling pathway inhibitor 3)
- DNAL4 (dynein axonemal light chain 4)
- EIF3G (eukaryotic translation initiation factor 3 subunit G)
- F3 (coagulation factor III, tissue factor)
- FBXW4P1 (F-box and WD repeat domain containing 4 pseudogene 1)
- GABRA6 (gamma-aminobutyric acid type A receptor subunit alpha6)
- GYG2 (glycogenin 2)
- H4C4 (H4 clustered histone 4)
- HDC (histidine decarboxylase)
- HFE (homeostatic iron regulator)
- HLF (HLF transcription factor, PAR bZIP family member)
- HLTF (helicase like transcription factor)
- HTR3A (5-hydroxytryptamine receptor 3A)
- ID2 (inhibitor of DNA binding 2)
- KCNS1 (potassium voltage-gated channel modifier subfamily S member 1)
- NUS1P3 (NUS1 pseudogene 3)
- POU3F2 (POU class 3 homeobox 2)
- PPP2R5A (protein phosphatase 2 regulatory subunit B'alpha)
- PPP2R5D (protein phosphatase 2 regulatory subunit B'delta)
- PRPF18 (pre-mRNA processing factor 18)
- RECK (reversion inducing cysteine rich protein with kazal motifs)
- TDRD3 (tudor domain containing 3)
- ZNF821 (zinc finger protein 821)
- ZNF83 (zinc finger protein 83)
- ZNF862 (zinc finger protein 862)
- ZNF91 (zinc finger protein 91)
